# Mitoxantrone

Organism: Homo sapiens
Source: Enrichr library LINCS L1000 Chem Pert Consensus Sigs
Set type: genes differentially expressed after treatment with a drug or compound
Resource: https://maayanlab.cloud/sigcom-lincs/#/Download

Up-regulated or higher (243):
ABCB6, ACAA1, ACADM, ACP6, ACTA2, ACYP2, ADA2, ADI1, ALDH1A3, ALDH3A2, ALDH3B1, ALDH5A1, AMIGO2, ANAPC13, ANXA4, APOBEC3G, APOC1, APOC2, APOL1, AQP3, ASPN, ATF3, ATF5, ATP10B, ATP5F1E,
ATP5IF1, ATP5MF, ATRAID, BAG1, BECN1, BLCAP, BTG2, BTG3, CAPN2, CCDC90B, CCL18, CCN1, CCN2, CCND2, CCND3, CD52, CD9, CDK2AP1, CDKN1A, CES1, CES2, CFAP298, CFB, CIAO2B, CLGN,
CLTB, COMT, COPS8, COX8A, CPM, CROT, CTNNAL1, CTSO, CTSS, CTSV, CXADR, CXCL10, CXCR4, CYB5B, CYB5R1, CYCS, DACH1, DDB2, DDX3Y, DDX60, DECR1, DPH2, DSP, ECM1, EIF1AY,
EIF5A, ENO3, ERAP1, ERLIN2, F8, FAH, FAIM, FAS, FCGRT, FDX1, FDXR, FIS1, FST, FXYD3, FZD6, G0S2, GADD45A, GAS6, GBE1, GBP1, GCHFR, GHITM, GNG10, GPX1, GSS,
GSTA4, GSTP1, GUK1, HIGD1A, HLA-C, HLA-DQA1, HSD17B12, HSD17B6, HSPB1, IFI27, IFI6, IFITM1, IFITM3, IGFBP3, IL13RA2, IL1B, INPP1, IRF6, ISCU, ISG15, ITGA3, KCNJ2, KLK10, KRT17, KRT5,
KRT6A, KRT6B, LAMP3, LIG1, LPXN, LRPAP1, LRRC15, MAGEA3, MAOA, MEA1, MGST2, MORC4, MOSPD1, MPDU1, MRPL33, MS4A4A, MXRA5, MYCBP, MYL6B, MYO1B, NCF2, NDUFA7, NDUFS6, NME1, NRIP3,
NRP1, NT5E, OARD1, ODC1, OSBPL3, P4HA1, P4HTM, PBX3, PCDH17, PERP, PFKM, PHLDA3, PIDD1, PIGT, PINK1, PLAT, PLLP, PLS3, PMAIP1, PNP, POLR2K, POLR2L, PPIF, PPP1R14B, PRDX3,
PSMB10, PSMB8, PSMB9, PYCARD, RAD51C, RAMP1, RBKS, RBP1, RBX1, REEP5, RGCC, ROBO1, RPL26L1, RPS27L, S100A10, S100A13, S100A2, S100A4, S100A7, S100A8, S100A9, SCD5, SCNN1A, SDC1, SDC2,
SEL1L3, SEMA3C, SESN1, SLC1A1, SLC25A4, SLCO3A1, SP110, STAT1, TAF10, TAP1, TBC1D9, TGFA, THBS1, THY1, TIGAR, TIMM8B, TKTL1, TLE5, TM7SF3, TMEM106C, TMEM14B, TMEM45A, TNFRSF10B, TNFRSF12A, TNNC1,
TP53, TP53I3, TPGS2, TRIAP1, TRIM22, TRIM29, TSPAN31, TXN, TYMS, UBE2A, UBL5, UCP2, UFM1, UQCR11, WASHC3, YBX3, ZMAT3, ZNF226

Down-regulated or lower (248):
ABCF3, ADNP, AGO2, ALAS2, ALDH1A1, AMD1, ANKRD27, APEX1, APOD, ARHGEF7, ARID4B, ARL6IP1, ARPP19, ASNS, ASPM, ASXL2, ATP6V1D, ATP9A, ATXN7, AURKA, AUTS2, BAG3, BRD8, BUB1, CA2,
CANT1, CBS, CCNA2, CCNB1, CCNB2, CCNF, CCNG2, CDC20, CDC42EP4, CDCA3, CDCA4, CDK19, CDK7, CDKN1B, CDR2, CENPC, CENPE, CENPF, CEP192, CHD1, CHD7, CHORDC1, CKS2, CNOT2, CNOT8,
CREBBP, CRISP3, CRYM, CTCF, CUX1, DBF4, DCLK1, DCLRE1C, DCP2, DDIT4, DEFA4, DEPDC1, DLGAP5, DNAJB1, DNMT3B, DYRK1A, EIF2AK3, ELANE, ELF5, ENPP2, ESPL1, FBL, FBXO5, FOXJ3, FOXO3,
FZD2, GABPB1, GABRP, GDI2, GNE, GPATCH8, GTSE1, HBD, HERPUD1, HIC2, HILPDA, HJURP, HMGCR, HMMR, HMOX1, HNRNPA1, HSPA1A, HSPA6, HSPA8, IDI1, IER3, IMPA2, INSIG1, ISLR, IST1,
JARID2, JCHAIN, JMJD6, KIF11, KIF14, KIF15, KIF18A, KIF18B, KIF1B, KIF20A, KIF23, KIF2A, KIN, KMT2A, KPNA2, LBR, LHFPL2, LMNB1, LPIN1, LPP, LTF, LUM, MAPK6, MARF1, MAST3,
MAT2A, MATN2, MELK, MGA, MGP, MID1IP1, MKI67, MRTFB, MS4A3, MSH6, MSL2, MSMO1, MTF2, MYBL1, MYC, NCAPG, NCK1, NCOA3, NDC80, NET1, NFIL3, NFKBIA, NOP53, NOTCH2, NOTCH2NLA,
NRIP1, NTRK2, NUP43, NUP50, NUP62, OLFM4, PANK3, PARP2, PFKFB3, PFKP, PHF20, PHF3, PHGDH, PHIP, PIAS1, PIK3CB, PLCB1, PLIN2, PLK1, PLPP3, PMP22, POGZ, POLG2, PPP1R12A, PROM1,
PSRC1, PUM2, PYCR1, RACGAP1, RBM15, RCOR1, RERE, RESF1, RLF, RNF111, RNF38, RNMT, RPL10, RREB1, RSBN1, RSRP1, RYBP, S100A12, S100B, SAP30, SEC24B, SECISBP2L, SEMA4C, SEPHS1, SETD5,
SLC24A3, SLC25A37, SLC35E2B, SMAD1, SMAD7, SNX5, SORL1, SPAG5, SPC25, SPEN, SPTLC2, STAM, STC2, SUV39H1, TAF4, TAF5, TASOR2, TBL1X, TBL1XR1, TCN1, TFF1, TGFBR3, TIPARP, TLE1, TMEM39A,
TOB2, TOP2A, TPX2, TSC22D1, TTK, UGCG, UPF2, USPL1, VCAM1, VEZF1, VGLL4, WAPL, XBP1, XYLT1, YTHDF1, ZBTB1, ZBTB5, ZDHHC7, ZFP36L1, ZHX2, ZMIZ1, ZNF146, ZNF217
